Organism: Homo sapiens
Source: DSigDB
Evidence: expression signature from Connectivity Map microarrays

Down in MCF7 cells (24):
ACTB, AP1S1, ATP6V1A, CA12, CLDN3, CRK, DVL3, EIF5A, ENO1, FUS, GAPDH, GDI2, KIF22, MPDU1, POLR2E, PPIF, PRPF4, PSENEN, SDHC, SH3GLB2, STIP1, TAGLN2, TSPAN4, WDR1

Up in PC3 cells (1):
MAP3K7

Compound: SC-560
